SCN9A knockdown 96h MCF7
Homo sapiens, Enrichr library L1000 Kinase and GPCR Perturbations

Set type: genes differentially expressed after knockdown, knockout, mutation or overexpression of the named gene
Resource: https://clue.io/

Up-regulated or higher (300):
ABCA6, ABHD18, ABL2, ACKR5, ACOT11, ADCY7, ADD2, AFF3, AKAP10, AKAP8L, ALX4, AMELX, APOE, APOL5, AREL1, ARFGEF2, ARFIP1, ARHGAP12, ARNT, ASMTL-AS1, ATP6AP2, AVPR1A, AVPR1B, BAZ2B, BCAP29,
BCL2L11, BCORL1, BCS1L, BTBD7, BTNL3, BTRC, C10orf88, C11ORF48, C3orf36, C5AR2, CA5A, CAB39, CABP5, CACNG2, CBFA2T3, CC2D1A, CCR6, CCT8L2, CD300A, CD55, CDK7, CEBPZ, CEP350, CEP43, CFL1,
CHD2, CHPF, CHRND, CNGB1, COPE, CSF3, CSTB, CYP17A1, CYTH1, DCAF13, DDB1, DDIT3, DDX28, DGKQ, DHRS7B, DHX29, DIP2A, DMXL2, DNAJC24, DNAJC28, DNAJC7, DOC2A, DRC8, DRD2, DUSP4,
E2F3, EEF1G, EGLN1, EN1, ERMAP, EXOC5, EXOSC1, FAAP100, FAM106A, FAM120A, FAM182A, FAM193A, FBXO9, FGF8, FKBP10, FKBP14, FLAD1, FOXB1, FOXP3, FRMPD1, FRMPD4, FRYL, GAK, GATAD1, GBE1,
GFOD1, GNL3, GNL3LP1, GSPT1, GYG1, H2AC15, H2BC17, H2BC21, HDLBP, HEPH, HLA-DOA, HOXA6, HOXD12, HRH2, HTR1A, HYAL3, IDUA, IFFO1, IL6, INSL5, IRGC, ITGAM, JPH3, KANSL3, KATNIP,
KCNE1, KCNG2, KCNH6, KCNJ5, KCNK2, KCNV1, KLF12, KLHDC10, KLHL21, KLK15, KMT2D, KRTAP1-1, LCMT2, LGALS9, LILRA4, LIN7A, LIN7B, LINC00260, LLPH, LMX1B, LOC157562, LOC730227, LY6G6E, LZTS1, MARCO,
MAST1, MBD1, MBTD1, MCTP1, MED15, MED18, MEGF9, MIP, MLLT10, MMP27, MRPS11, MTNAP1, MTSS1, MYCNOS, MYEF2, MYH3, MYL4, NAA40, NACA2, NECAB2, NEURL1, NEUROG2, NFIC, NFX1, NPEPL1,
NR2C1, NUCB2, OGFOD2, OPA3, OPRD1, OPRK1, OR12D3, OR2B6, OR7A17, OR7E24, OTULINL, P2RX2, PAGR1, PCM1, PDE4C, PDHX, PDPR, PELI2, PFDN6, PGK2, PHC3, PHF21A, PHF7, PICALM, PILRA,
PIWIL2, PKDREJ, PLAUR, PODNL1, POLR1B, POM121, PRDM4, PRSS12, PSMD9, RAB35, RAD17, RBBP9, RCOR3, REPS1, RHEB, RPGRIP1, RPL23AP7, RPL30, RPL32, RPL35A, RPL7, RPS5, RSPH6A, RSRC2, RUNDC3A,
SH3GL1, SH3PXD2A, SHC3, SIK3, SIL1, SLC24A1, SLC25A28, SLC28A2, SLC35E1, SLC38A10, SLC38A12, SLC49A3, SLC4A1AP, SLC52A2, SLC6A6, SLC8B1, SMC5, SMIM14, SNAPC3, SNCA, SNTG2, SP4, SPAM1, SPRY4, SRGAP3,
SRI, STIP1, STK10, STYXL1, SUPT7L, SYNGR4, SZT2, TAC3, TAS2R9, TCF12, TFB1M, TMEM127, TMEM147, TMEM222, TMUB2, TP53AIP1, TP53BP1, TRABD, TRAV8-3, TRMT1, TRPC6, TRRAP, TSPAN9, TTBK2, TTC12,
TULP4, UBC, UCP1, VAPB, VAV3, VEZT, VGLL3, VPS37A, VPS53, WNK1, WNT3, WWC3, XRCC2, XYLB, YBX1, ZBTB7A, ZDHHC17, ZNF224, ZNF274, ZNF33B, ZNF480, ZNF500, ZNF510, ZNF76, ZP2

Down-regulated or lower (300):
AAGAB, ACTR1B, ADAM22, ADAM29, ADAM30, ADCY3, ADGRB2, ADGRF1, ADRA1D, AGAP2, AGFG2, AHCTF1, AIRE, AKAP6, AKAP7, ALS2CL, APPBP2, ARHGEF3, ASF1B, ATF6B, AUNIP, BACE2, BMP5, BRCA2, BRD7P3,
BUB1, C1orf115, C1orf174, C5orf15, CALM2, CAMK2A, CAPN11, CARM1, CBFB, CCAR2, CD6, CDC25A, CDC45, CDC6, CDCA3, CDH8, CENPO, CHAF1A, CHRDL1, CHRM3, CLN5, CNN2, CNOT1, COG2, COL9A1,
CRACDL, CRNKL1, CRYGC, CUL5, CYP1A2, CYP2U1, DAB1, DAG1, DARS2, DESI2, DGCR8, DGKI, DHRS3, DHRS7, DHX30, DNAJB5, DOCK10, DOHH, DPYSL4, DSCC1, DTX3, DUSP26, DUSP3, E2F8, ECHDC3,
ELAVL1, ELK4, ERCC6L, ETFB, FAM224A, FANCA, FBXO21, FBXO22, FEV, FGA, FGF14, FOXRED2, FZR1, GABARAPL3, GABRB2, GAPDH, GCA, GFM1, GLP2R, GLRX2, GMEB2, GMIP, GNAL, GNAO1, GP6,
GPATCH4, GRIP1, H2BC13, HDAC3, HIPK2, HMGA2, HOXA2, HOXD10, HS3ST3B1, HSD17B1, HYAL2, ICAM5, IFT22, IL21, IPPK, ITGAE, KHDRBS1, KIF11, KIF15, KIF1C, KIF4A, KIR3DX1, KLHL11, KNOP1, KRT35,
KYAT1, L2HGDH, LARGE1, LIMS2, LMAN2, LOC157627, LSM3, LTA, LTBP3, LUC7L2, MAGIX, MASP1, MBD3, MCF2, MCM10, MCM3AP, ME2, MED16, MEX3D, MGC2889, MIR600HG, MRE11, MRPL28, MST1L, MTMR2,
MTMR6, MUC3A, MVB12B, MYCBP, NACAD, NAG18, NCAPH2, NDUFA2, NEK2, NHLH2, NOL4, NPDC1, NUP62CL, NUP85, OPCML, OPRM1, ORC1, PACSIN3, PAICS, PARPBP, PASK, PBOV1, PCCB, PCDHA2, PCID2,
PCIF1, PCSK2, PCYT1B, PDHB, PDIA6, PFAS, PHLDA1, PIP4K2B, PLAAT2, PLEKHG6, PLEKHM2, POLA2, POLD1, POLR2D, POLR2E, PON3, POU3F4, PPEF2, PPIB, PPIL6, PPP2R3C, PRKCA, PRKCH, PRPS1L1, PRSS3,
PSMC3IP, PSPN, PSRC1, PTPRN, QPCTL, QTMAN, RABIF, RAD54B, RAG1, RB1, RBMY2FP, RBX1, RCE1, REEP5, RFC5, RFPL2, RGS3, RHBDL1, RNF126, RNF216, RPH3A, RPL23A, RTEL1, RWDD2B, SAA3P,
SARDH, SCLY, SDHD, SEPTIN4, SERPING1, SGCA, SGF29, SH2D1A, SIK2, SIX5, SKP2, SLC19A4P, SLC52A1, SLC6A2, SLC6A20, SMARCC1, SMARCD2, SNAPC5, SNHG32, SNTB2, SOD1, SPAG5, SRC, SRF, ST18,
STAMBPL1, STK16, STMN1, STMN4, SUMO2, SVIL, SYDE1, TAGLN3, TAPBP, TBC1D31, TFIP11, TFR2, THRA, TIMELESS, TK1, TMEM121, TNFRSF9, TNIP3, TNK2, TOR4A, TRAIP, TRGV5, TRIB2, TRIM24, TYMS,
UBE2C, USP21, UTP14A, UTP14C, VAMP7, VIPR2, WASF3, WDR4, WDR70, WNT16, XRCC6, YIF1B, YY2, ZFC3H1, ZFR2, ZNF157, ZNF16, ZNF286A, ZNF287, ZNF3, ZNF37BP, ZNF639, ZNF771, ZSWIM1, ZYX
